Organism: Homo sapiens
Source: CM4AI KOLF21J CRISPRi Gene Perturbation Atlas, Harmonizome

Up-regulated genes (319):
ABI3, ACE, ACOT12, ACP3, ACSL1, ADAD2, ADAP1, ADCY10, ADCY4, ADCY7, ADPRH, ADRA1B, ADRA1D, ADRB2, AGO1, AKNAD1, ALDH3B1, AMDHD1, ANTKMT, AOAH, AP1S2, APOBEC3G, APOBEC4, APOH, APPBP2,
AQP7, ARHGAP15, ARID3B, ARL5C, ART4, ARX, ASGR2, ASNS, ASPM, ATP13A4, ATP6V1G2, BAIAP3, BLCAP, BLOC1S3, BMP3, BRINP2, C13orf46, C1orf202, C1QTNF1, C1QTNF9B, C2CD4B, C2orf78, C7orf25, CACNA1F, CAGE1,
CALCA, CAPN14, CAPZA2, CATIP, CATSPERD, CATSPERT, CCDC121, CCDC190, CCDC68, CCDC78, CCR3, CD19, CDNF, CFAP126, CFAP47, CFAP52, CHCT1, CHD5, CHRNB4, CHTF8, CIMAP1B, CLEC12A, CLEC18B, CNGA4, CNTN6,
CNTRL, COL7A1, CREG2, CRYBB3, CRYGN, CSMD3, CTF1, CXCL14, CYP2A13, CYP3A43, DACH2, DAPL1, DCAF4, DECR1, DGCR6, DISP1, DLEC1, DLG2, DLX3, DYDC1, EFCAB8, EPGN, F11, FAIM2, FAM181B,
FMO3, FNDC10, FOXA1, FOXN4, FOXP2, FPR3, G0S2, GABPB2, GALNTL6, GATA4, GDF9, GDPD2, GFAP, GJB2, GJB5, GLRA3, GPNMB, GPR87, GRIN2C, GRM6, GRXCR2, HAPLN1, HEATR1, HES3, HES4,
HESX1, HLA-B, HLA-DMB, HPD, HPR, HTR1B, IER5L, IGFBP7, IGSF6, IRGM, ITGAM, ITGAX, ITGB2, ITIH6, JPH2, KCNE2, KCNJ3, KDM8, KIF19, KRTAP5-11, LBP, LCN15, LGALS7B, LRRC71, LRRD1,
LRRN4CL, LRRTM1, LYPLAL1, LYSMD1, MAP6, MAST4, MB, MBTPS2, MCCD1, MIA, MIXL1, MLIP, MMAB, MMP16, MPC1, MPPED1, MYBPHL, MYH2, MYO7B, NANOGNB, NARS1, NCOA7, NECAP1, NIBAN1, NLRP14,
NOL3, NOTUM, NOXA1, NPNT, NR1I3, NTF4, NUP58, OR10AG1, OR2A5, OR2AG1, OTP, OVOL1, OXCT2, P4HA2, PAM, PAPOLB, PARP3, PAX7, PCDHA6, PCDHB4, PCDHGA3, PCSK4, PDGFRA, PER3, PGAM4,
PGBD4, PKD2L2, PLAAT4, PLAC8L1, PNMA6F, POMC, PPP1R36, PRB2, PRR15L, PSAT1, PSD4, PSPN, PTPN22, PYGO1, QSER1, RAPGEF5, RBM3, RECK, RFX2, RGN, RHBDL2, RHOV, RPL10A, RPL10L, RRH,
S100B, SAMD10, SCNN1B, SEMA3G, SEMG1, SERINC3, SERP2, SERPINA10, SERPINB8, SERPINC1, SERPINE1, SERTM2, SFTA2, SHLD3, SHOX, SIX2, SLA, SLC22A25, SLC22A9, SLC26A3, SLC27A2, SLC31A2, SLC35A2, SLC35F4, SLC38A11,
SLC39A7, SLC66A3, SLC7A11, SLC9C2, SLFN11, SLX1B, SMIM45, SNPH, SNX5, SOHLH2, SOWAHB, SP6, SPDYE16, SPEF1, SPHK1, SPOCK2, ST6GAL1, ST8SIA4, STAR, STX18, SYBU, TAF7L, TAP2, TAS2R31, TBC1D28,
TEKTIP1, TEX46, TEX53, TFF3, THRSP, TIGD6, TMEM161B, TMEM170B, TMEM31, TMPRSS4, TNFAIP3, TNMD, TNPO1, TNS4, TOMM20L, TP53TG5, TP63, TPRKB, TPX2, TRADD, TRIML1, TRPC7, TRPM2, TTLL2, TTLL9,
TUBB1, TUBB8, UGT1A8, VASN, VSIG10L2, VWA7, VWDE, WDR59, WFDC6, WNT11, WWC2, XKRX, ZC3H11C, ZCCHC18, ZMYND12, ZNF124, ZNF316, ZNF621, ZNF644

Silenced gene: YME1L1
